Gene set: Klf3 Fetal Liver Knockout GSE50554
Species: Mus musculus
Database: Enrichr library RNA-Seq Disease Gene and Drug Signatures from GEO
Study: GSE50554
Set type: genes differentially expressed between conditions of a GEO RNA-seq study
Resource: http://www.ncbi.nlm.nih.gov/geo/

Up-regulated or higher (496):
Ddx17, Rnasel, Gm29216, Gypa, Jak1, Dedd2, Carhsp1, Syt14, Tspo, Hba-a2, Rplp0, Pip4k2c, Als2, Fn3k, Tbccd1, Rtn4, Matcap2, Mdm4, Myo1d, Luzp1, Frmd4a, Foxo3, Hspa5, Ppp1r9b, Lbr,
Sdcbp, Cttnbp2nl, Isg20, Fbxo30, Ubc, Eef1a1, Rapgef4, Tspan8, Hcfc1, Synj1, Cep104, Eif5, Eif3a, Gng2, Cep120, Rpl39, Krit1, Gpr146, Slc7a5, Aip, Neu3, Fam114a2, Grk6, Ube2o, Kdm3b,
Ubb, Gsk3a, Adcy6, Dync1li2, Kif18a, Bsdc1, Lpcat1, Gapvd1, Syne3, Acot11, Fam53b, Spi1, Rpl8, Rps9, Anxa7, Nxpe2, Ppp1r15a, Prkab1, Nrdc, Rps14, Dnajb4, Lgals1, Slc2a1, Nab1, Osbpl1a,
Dck, Stx2, Ypel3, Rrm2, Ank1, Anxa5, 6820431F20Rik, Mthfr, Fam220a, F930017D23Rik, Calr, Rnf145, Prdx2, Cd55, Arl4a, Hba-x, Hebp1, Lmna, Tprg1l, Aars1, Ube2s, Rpl31-ps8, Rps15a, Fzr1, Clk3,
Hmbs, Eef2, Ppdpf, Klf8, Prune2, Flna, Cbr1, Cnot12, Mob3a, Stk24, Atf4, Tut7, Creg1, Rps6, Ctbp1, Numa1, Ewsr1, Arl15, Hspa4l, Clcn3, Slc66a2, Ulk1, Atg4b, mt-Co2, Cdc42ep4,
Ip6k1, Nsd2, Rhd, Syf2, Pepd, Snx21, Net1, Ddx5, Add2, Glipr2, Sowaha, Reep5, Agpat4, B3gnt3, Gpx1, Ppox, Rps12-ps3, Ptdss1, Fbxo9, E2f2, Ermap, Psap, Ccnb2, Rps17, E2f8,
Unc13d, Kdm7a, Ssrp1, Mfap3, Rpl3-ps1, Slc25a38, Fbxo3, Eps15l1, Eef1b2, Usp7, Hsp90ab1, Rpl10-ps3, Ogdh, Gm10275, Supt3, Gss, Alad, Usp8, Rpl26, Brca2, Abcg2, Myh9, Nudt3, Adcy7, Rpl4,
Nudt4, Tmem14c, Mindy2, Samd11, Rsad2, Ep300, Sun1, Kif2a, Slc16a1, Cd47, Ubac1, Wwp2, Tuba1a, Mapk8ip3, Znrf2, Tspan14, Alb, Agtpbp1, Wdr91, Azin1, Clk1, Klf3, Top2b, Ubash3b, Rps29,
Tppp3, Mgst3, Pld3, Ilrun, Pgk1, Acadl, Psg16, mt-Co1, Grb10, Cdr2, Ywhah, Ccna2, Lgmn, Ccdc92b, Abtb1, mt-Co3, Rpl17, Pycr2, Incenp, Atp5if1, Tnfrsf21, Hagh, Fhdc1, Slc66a3, Tinagl1,
Slc38a6, Smarce1, Brpf3, Ctse, Hmgb2, Srsf5, Sox6, Clp1, Slc2a4, Trim59, Ppp1r15b, Nup210, Adam9, Vasp, Frrs1, Trak2, Cpeb4, Arhgef12, Atp2b4, 2610005L07Rik, Rnh1, Pcyt1a, Atf7ip, Nelfcd, Rplp1,
Slc48a1, Rnf10, Tmem123, Apol8, Clic1, Klhl2, Tmod1, Ubald2, Mtfr1, Calm1, Tmt1a, Cmas, Cd2ap, Apob, Pafah1b2, Ctdsp2, Shroom2, Mt1, Tab3, Ptdss2, Msn, Resf1, Eif2ak1, Sars1, mt-Atp6,
Pigq, Nt5c3, Acp5, Uvssa, Pip4k2a, Galnt10, Atp8a1, Ncapd2, Calm2, Rmc1, Gucd1, Orc1, Rpl7, Stom, Specc1, Larp1, Arhgap23, Mfsd2b, Col6a3, Oaz1, Rpl23, Mff, Pim1, Epn1, Eps15,
Rad23a, Akap13, Rpl19, Ctnnal1, Rbms1, Pabpc4, Tuba1b, Rab8b, Pi4k2b, Gm15500, Zfp106, G3bp2, Fam89b, Zfp62, Nopchap1, Osbpl8, Snx15, Plek2, Plxna2, Ube2j1, Slc3a2, Mthfd2, Ctsb, Stmn1, Tmsb10,
Nusap1, Ccnd3, Cast, Slc30a9, Kel, Rps3, Prc1, Mppe1, Gtpbp2, Gnas, Oga, E2f4, Cat, Epha8, Abcg4, Hspa1b, Map3k1, Mtmr3, Sidt2, Dusp1, Bag1, Ptpa, Limd1, Rps8, Ssbp3,
Rb1, Tmx4, Fras1, Mki67, Bcl2l1, Anapc5, Gm21092, Usp32, Ubr5, Rragd, Cdk12, Clptm1, Arhgef1, Hsp90aa1, Upf1, Rpl23a, Eif1b, Chd2, Larp4b, Golga7, Lmo2, Tfrc, Setd3, Plekha2, Hspa1a,
Ldb1, Hipk3, Setd4, Igtp, Hydin, Mta3, Cdkn1b, Rhoa, Rps4x, Eif1, Adrb2, Rps15, Rsrp1, Hba-a1, Rad21, Rc3h1, Prdx6, Rack1, Epor, Rps5, Adam10, Tnfrsf14, Rpl18a, Ifnar2, Vps13d,
Top2a, Adipor1, Tubb5, Nucleolin, Rgcc, Rps3a1, Rpl14, Tom1l1, Grina, Micu2, Blvrb, Afp, Tpt1-ps3, Steap3, Serinc3, Fam117a, Nde1, Tmcc2, Acss1, Rps26, Asns, Gcnt1, Ranbp10, C1qtnf12, Jpt1,
Phlpp2, Ddb1, Rpl7a, Treml2, Hectd4, Rps19, Rps24, Rps12, Arrb1, Acadsb, Ppp1ca, Endod1, H2az1, Itga4, Cmtr1, Cecr2, Ucp2, Nfatc3, Rpl13a, Mpst, Mapre2, Prl8a1, Ap2b1, Baz1a, Ehbp1l1,
Hmmr, Cd59a, Dennd10, Gm6483, Adra2b, Cdc25b, Slc4a1, Tpt1, Sesn1, Kctd20, Igf2, Dhrs11, Ube2c, Hbb-y, Dffb, Add1, Prr13, Rps10, Iqgap1, Ip6k2, Ccng2, Racgap1, Atp11b, Rbm38, Dmtn,
Ubb-ps, Abhd5, Itgb1, Hectd1, S100a10, Sqstm1, Tpcn1, Anln, H2-T24, Evi5, Tmc6, Stradb, Mt2, Tacc1, Napa, Pum1, Atg14, Lgals3, Wbp2, Kif11, Vcl

Down-regulated or lower (497):
Slfn14, Wnk1, Eftud2, Atf1, Slc25a51, Cul3, Dusp8, Lrp1, Otud5, Narf, Fam120a, Prkar2b, Fam78a, Tmpo, Ipo5, Nup133, Snx18, Stk3, mt-Nd5, Eif5a, Alkbh5, C1qb, Ddx3x, Tcea1, Cln8,
Macir, St3gal5, Ssx2ip, Pf4, Slc15a2, Bsg, Capn1, Zfpm1, Dennd4a, Hk1, Lpl, Kmt5c, BC005537, Unkl, Abcc3, Hspd1, Sh3glb1, Ddx39b, Xpo7, Eif4g1, Jak2, Ell2, Fryl, Bzw1, Ssr1,
Rexo2, Xpnpep1, Fignl1, Esd, Snx3, Zfp91, Ube2l6, Mtrnr2l7, Nudt19, Fech, mt-Nd6, Ypel5, Cd24a, Rfx2, Mcm6, Trim12c, Runx1t1, Amd1, Dclre1b, Trim37, Rab18, Ahsa1, Hspa8, Hnrnpa2b1, Aplp2,
Stk10, Dhx15, Itsn2, Ikzf1, Actb, Uhrf1, Klf1, Tmod3, Atp6ap1, Sh3tc2, Cltc, Dnmt1, Tfdp2, Ptp4a3, Chd9, Cd5l, Mycbp2, Etf1, Bpgm, Acp1, F2r, Ctsd, Raly, Zeb2, Abcb4,
Eloa, Axl, Tcp1, Cldn13, Iba57, Dnajb2, Eif2s3x, Usp9x, Hbb-bt, G6pdx, Ctsf, Tuba4a, G3bp1, Coa5, Ankle1, Csf1r, Vcam1, Timd4, Hif3a, mt-Nd3, Tent5c, Acbd4, Mbnl1, Prdx3, Sfpq,
Rab5c, Hipk2, Epb41, Rps2-ps10, H1f2, Ptk2, Tpm1, Dmxl1, Mylk3, Bnip3l, Ces2g, Tcf7l2, Kpnb1, Vamp8, Btnl10, Clint1, Thbs1, Smox, Pds5a, Lrrc47, Cox6b2, Trip12, N4bp2, Npm1, Ppm1g,
Sirpa, Svil, Grap2, Slc30a1, Gpr155, Anp32b, Tgm2, Mpp2, Gan, Ube2f, Picalm, Usp34, Nfe2, Ptp4a2, Nt5dc2, Gclm, Txnl1, Rnf123, Fbxl19, Cdk8, Abhd4, Selenop, Ybx3, Mavs, Gata1,
Acmsd, Psip1, Tlk1, Arhgap19, Mpc2, Kdm5c, Gadd45a, Dyrk3, Diaph1, Lars2, Eif4g2, Vangl1, Sh3yl1, Grn, Vwf, Adgre1, Pitrm1, Uhmk1, Nadk2, Braf, Tlcd4, Ybx1, Herc2, Arf5, Mical3,
Rab6a, Tmsb4x, Klf6, Plekhf2, Dennd2b, Serbp1, Cep76, Nipa1, Ston2, Gripap1, Zfp800, Slc2a3, Ninl, Ftl1, Cct8, Vopp1, Smpd4, Wdr26, Slc4a5, Snca, Arrdc2, Stk11, Pkhd1l1, Sema4b, Dhx9,
Rmnd5a, Pelo, Dennd2c, Maz, Trim10, Tfr2, Tfdp1, Hars1, Gm15459, Srsf10, Rfk, Celf1, Dcaf12, Garem1, Psme3, Ormdl3, Gm7993, Usp10, Bbs7, Ksr1, Uso1, Plek, Clic4, Snx22, Slc25a37,
Hbb-bs, Pklr, Mpeg1, Wnk4, E2f1, Tnfaip2, Mims1, Trp53bp1, Ubr3, Ube2h, Galnt1, Fam13b, Luc7l2, Cbfa2t3, Eif4a1, Rbbp4, Scrn3, Slc11a2, Hsd3b6, Ypel4, Btg2, Map2k3, Spta1, Isca1, Cenpf,
Ndufs4, Prrc2a, Reln, Eaf1, Mcm2, Akap7, Dcaf6, Prnp, Ago2, Sptb, Pdia3, Slc41a3, Caskin2, Rhag, Pabpc1, Yod1, Trmo, Srxn1, Phlda3, Relt, Hace1, Asb1, Chd4, Piezo1, Rap1a,
Slc16a10, Ppm1e, Fbxw5, Suco, Ncoa4, Samd14, Tram1, Top1, Rnf11, Hexim1, Lrrc8c, Cct7, Smap2, Ppbp, Agfg1, Ppp6r1, Tal1, mt-Nd4, Gpx4, Tbcel, Ncoa7, Hnrnpf, Tmem94, Ppp1cb, Eif5b,
Ube2e3, Cpox, Selenot, Ptpn11, Cd36, Sdc3, Glrx, Ap4b1, Ap1b1, mt-Cytb, Pml, Mcm4, C1qc, Itgb3, Miga1, Urod, Lrpprc, Nxpe4, Atosb, Fth1, Ca2, Atp5f1b, Slc30a10, Nfya, Cln5,
Ppp2r1b, Ube2r2, Mvb12b, Eif1ax, Slc14a1, Pcx, Mknk1, Yipf4, Cep250, Glo1, St3gal4, Adgrg1, Kdm6a, Mprip, Abce1, Zmynd8, Ttc39a, Adk, Dym, Chac2, Mrc1, Tsc22d1, Mob2, Canx, Trf,
Gbp7, Mob1b, Eef2k, Lcp1, Vrk2, Ap3m1, Med12, Uba7, Ubn2, Gm45062, Gfap, Tmem164, Trim25, Pheta2, Cnst, Dapp1, Zwint, Mxd1, Prxl2a, Mcl1, Pik3r1, Aqp9, Hnrnpk, Cited4, Itsn1,
Tmem131, Cops2, Ccne1, Plin2, Kpna1, Ercc6l, Itga2b, Kctd14, Rock1, Atp1a1, Tmx1, Unc5cl, Kmt5a, H2bc4, Dapk2, Dnaja4, Tlcd1, Wdfy3, Aqp1, Iqsec1, Slc40a1, Dcaf10, Amot, Trim58, Pzp2,
Hipk1, Bahd1, Rab10, Hmgb1, Taldo1, Serinc5, Htra2, Pbrm1, Ghitm, GM15662, H3f3a, Glcci1, Tspan32, Parp1, Usp46, Usp14, Eif5a2, Art4, Mcm5, Nptn, Hnrnpm, Tmem256, Hycc1, Mcm3, Hsp90b1,
Smc2, Pcbp1, Gstm5, Bmp2k, Plagl2, Mat2a, Fnip2, Ibtk, Kcmf1, Atp6ap2, Tatdn2, Eif3d, Rraga, Psme4, Anp32e, Prokr1, Zfp36l2, Lrrc8b, Fermt3, Pcyt1b, Odc1, Ubtf, Dok1, Pnpo, Pola1,
Aup1, Natd1, Prex1, Atg4a, Ptma, Emilin2, Rps6ka1, Dennd1a, Chp1, Ache, Znfx1, Zkscan3, Ikbkg, Hemgn, Macf1, Gsr, Pip5k1b, Ddx21, Tmem86b, Plaat3, Pdzk1ip1, Ints6l
